Organism: Homo sapiens
Source: Harmonizome dataset Tahoe Therapeutics Tahoe 100M Perturbation Atlas
Set type: drug perturbation
Association: gene-drug perturbation associations by differential expression of gene following drug perturbation
Measurement: gene expression by RNA-seq

Increased expression (100):
- MBOAT2 (membrane bound glycerophospholipid O-acyltransferase 2)
- UBA6 (ubiquitin like modifier activating enzyme 6)
- ERRFI1 (ERBB receptor feedback inhibitor 1)
- FAM107B (family with sequence similarity 107 member B)
- FAM13A (family with sequence similarity 13 member A)
- RICTOR (RPTOR independent companion of MTOR complex 2)
- ERO1A (endoplasmic reticulum oxidoreductase 1 alpha)
- GRB10 (growth factor receptor bound protein 10)
- BAIAP2L1 (BAR/IMD domain containing adaptor protein 2 like 1)
- ESYT2 (extended synaptotagmin 2)
- FLNB (filamin B)
- SLMAP (sarcolemma associated protein)
- ADAM9 (ADAM metallopeptidase domain 9)
- ZNF292 (zinc finger protein 292)
- TSC22D2 (TSC22 domain family member 2)
- HSP90AB1 (heat shock protein 90 alpha family class B member 1)
- USP3 (ubiquitin specific peptidase 3)
- HSPA8 (heat shock protein family A (Hsp70) member 8)
- PPP2R2A (protein phosphatase 2 regulatory subunit Balpha)
- FMNL2 (formin like 2)
- PSD3 (pleckstrin and Sec7 domain containing 3)
- APLP2 (amyloid beta precursor like protein 2)
- STK39 (serine/threonine kinase 39)
- NCKAP1 (NCK associated protein 1)
- GPCPD1 (glycerophosphocholine phosphodiesterase 1)
- PARD3 (par-3 family cell polarity regulator)
- HSP90AA1 (heat shock protein 90 alpha family class A member 1)
- NDRG1 (N-myc downstream regulated 1)
- RNF145 (ring finger protein 145)
- WAC (WW domain containing adaptor with coiled-coil)
- PGK1 (phosphoglycerate kinase 1)
- DPY19L1 (dpy-19 like C-mannosyltransferase 1)
- BRWD3 (bromodomain and WD repeat domain containing 3)
- ATP13A3 (ATPase 13A3)
- PRAG1 (PEAK1 related, kinase-activating pseudokinase 1)
- AKAP12 (A-kinase anchoring protein 12)
- SBF2 (SET binding factor 2)
- ITGA6 (integrin subunit alpha 6)
- MAP4K4 (mitogen-activated protein kinase kinase kinase kinase 4)
- NAMPT (nicotinamide phosphoribosyltransferase)
- GBE1 (1,4-alpha-glucan branching enzyme 1)
- ASPH (aspartate beta-hydroxylase)
- MXD1 (MAX dimerization protein 1)
- RIOK3 (RIO kinase 3)
- ADAM17 (ADAM metallopeptidase domain 17)
- VEZT (vezatin, adherens junctions transmembrane protein)
- OSBPL9 (oxysterol binding protein like 9)
- CAPRIN2 (caprin family member 2)
- PTK2 (protein tyrosine kinase 2)
- B4GALT5 (beta-1,4-galactosyltransferase 5)
- SLK (STE20 like kinase)
- FXR1 (FMR1 autosomal homolog 1)
- HSPH1 (heat shock protein family H (Hsp110) member 1)
- ENO1 (enolase 1)
- MARK3 (microtubule affinity regulating kinase 3)
- MAP4K5 (mitogen-activated protein kinase kinase kinase kinase 5)
- MXI1 (MAX interactor 1, dimerization protein)
- PTPRJ (protein tyrosine phosphatase receptor type J)
- OSBPL3 (oxysterol binding protein like 3)
- RBPJ (recombination signal binding protein for immunoglobulin kappa J region)
- KANSL1 (KAT8 regulatory NSL complex subunit 1)
- RNASE1 (ribonuclease A family member 1, pancreatic)
- FGD6 (FYVE, RhoGEF and PH domain containing 6)
- SESTD1 (SEC14 and spectrin domain containing 1)
- PPP4R1 (protein phosphatase 4 regulatory subunit 1)
- TOP1 (DNA topoisomerase I)
- PELI1 (pellino E3 ubiquitin protein ligase 1)
- NPTN (neuroplastin)
- CHST11 (carbohydrate sulfotransferase 11)
- PUM2 (pumilio RNA binding family member 2)
- ZEB1 (zinc finger E-box binding homeobox 1)
- RREB1 (ras responsive element binding protein 1)
- TPM3 (tropomyosin 3)
- DDIT4 (DNA damage inducible transcript 4)
- WDFY2 (WD repeat and FYVE domain containing 2)
- KIRREL1 (kirre like nephrin family adhesion molecule 1)
- FAM3C (FAM3 metabolism regulating signaling molecule C)
- AP3B1 (adaptor related protein complex 3 subunit beta 1)
- TCF7L2 (transcription factor 7 like 2)
- SPTBN1 (spectrin beta, non-erythrocytic 1)
- NUP58 (nucleoporin 58)
- XPO1 (exportin 1)
- OGA (O-GlcNAcase)
- EPS8 (EGFR pathway substrate 8, signaling adaptor)
- ZMYM2 (zinc finger MYM-type containing 2)
- WSB1 (WD repeat and SOCS box containing 1)
- KDM6A (lysine demethylase 6A)
- PSMD14 (proteasome 26S subunit, non-ATPase 14)
- SLC5A3 (solute carrier family 5 member 3)
- INSIG2 (insulin induced gene 2)
- PARP8 (poly(ADP-ribose) polymerase family member 8)
- ZDHHC20 (zDHHC palmitoyltransferase 20)
- CDK17 (cyclin dependent kinase 17)
- STAM (signal transducing adaptor molecule)
- INPP5D (inositol polyphosphate-5-phosphatase D)
- PPARD (peroxisome proliferator activated receptor delta)
- CCDC88A (coiled-coil and HOOK domain protein 88A)
- PTPN12 (protein tyrosine phosphatase non-receptor type 12)
- MKLN1 (muskelin 1)
- UPP1 (uridine phosphorylase 1)

Decreased expression (100):
TMSB10, IGFBP3, RABGEF1, EGFR, LAMA4, HERC4, LMO7, MUC17, VIM, MYOF, CD55, PABPC1, TXNRD1, VCL, GREB1L, ARPC1A, FBXO11, LAMB3, SLC38A2, DOCK5, HMGA1, LOC112694756, GAPDH, ACTN4, KLF6,
RASAL2, FTH1, PDLIM5, TJP1, EGR1, LRRFIP1, AKAP9, NPSR1, MYO1E, LAMC2, PITPNC1, ABL2, CDK13, S100A10, SAMD4A, NFE2L2, WWC1, MPRIP, EMP1, ARIH1, PDXDC1, ZSWIM6, PTPRB, HMGA2, NCEH1,
RPL12, SEPTIN9, NABP1, SACK1A, HDLBP, SP100, GULP1, ANKHD1, PLEC, PMM2, PTPRR, RPL37A, PRELID2, EXT1, OXSR1, S100A4, RRBP1, RPL34, RBM39, REEP3, ARL6IP1, KLK10, GDI2, RPL35A, CRK,
DDX5, COL17A1, UBE2R2, EIF1, NR4A1, LARP4B, ANXA2, RHOA, RALY, NUP98, RPLP2, GOLGB1, PERP, IFI6, PIP4K2A, RPL23, F3, ETS1, GCC2, BCL2L1, DPYSL2, ITGB4, ACTG1, CDR2, SGMS2

Gene list: Imiquimod (maleate)_AsPC-1
Imiquimod (maleate) perturbation in AsPC-1 cell line (Tahoe Therapeutics)
